Organism: Homo sapiens
Source: CM4AI KOLF21J CRISPRi Gene Perturbation Atlas, Harmonizome

Up-regulated genes (250):
ENTPD3 CNGB1 BOD1L2 SLC22A25 ZIC4 SLC49A3 LIF ABCB11 CIROZ IQCN ZNF221 ANKRD2 NPIPA7 TRPC7 RP1 OR14A2 SYTL5 FCER2 TWIST1 CRYGB C22orf42 OR52N4 POU4F3 ANO3 PPIP5K1
SLC38A8 OR8D4 BAHCC1 ITGB3 DUSP29 RGS11 EXTL1 NCCRP1 NOX3 WDR64 ELMO3 RTN4RL1 AKR1C2 ISL1 FSCN3 ENTREP1 MAP1A HLA-G ASPG DLX3 CRLF2 ENTPD8 SCRT2 FAM240A GOLGA8T
ARHGAP5 FOXP3 PTK6 SFTPA2 RORA SLC25A45 ALX1 CFAP73 IL5 MUSK IRX6 SOX30 MMRN1 NKX6-1 WNT9B CDH5 SLC1A1 CDKN2B CCDC87 EMX2 CST7 P2RX2 TMPRSS11A TNKS2 SPINK6
GPR26 HLA-DRB1 AVPR2 ARSF PLD6 JAML TIMM21 NPIPA5 LRRC19 LOC124900192 ADSS2 SEPTIN8 NPFF PKDREJ TMEM54 NOS2 OR52P1 MRAP PRDM6 PARP15 FAT2 IDI2 GLT6D1 C1orf185 SLCO3A1
GLOD5 SPINK5 TEX19 ASIC3 GARIN1B TMEM176A STK31 ANXA8 CNR2 TRIM73 SLX1A NCAPH ZBTB48 ZFP36L2 CDSN TBC1D28 AMBP NPIPA9 NKX2-2 SPINT4 TSLP SLC39A5 POSTN PEX16 PRRC2A
MS4A4E CAPN9 IL17D ISLR2 MBD6 CRHBP KLK5 TRIO CATSPERQ TEX29 TMPRSS15 LGALS12 UQCRC1 TPPP C1orf87 NBPF10 ALDH1L1 SLC5A11 SFRP5 ABCA8 ALOXE3 DCAF12L2 COL6A6 LRFN3 NLRC3
NLRP7 CES4A INTS4 CLEC2A TFPI TTLL10 SLC51B MRPL53 LCP2 PLXNB3 DEFB108B NBPF11 MORN5 SLC22A16 LRIF1 SULT6B1 DKK1 GLUL DNAAF1 ZNF835 SLC6A6 SLC5A12 IRX1 CA9 TMC3
PITX3 FETUB CCDC83 RACGAP1 SNED1 OR6C2 ACAP3 DCST1 ZNF626 LPGAT1 ABHD15 IRX4 FAM177B C10orf105 RALGDS GCNT3 AVP CSAG1 LY6G6C USP32 PNMA6F C2CD4B PEA15 MPL IFI6
ODAPH PDE6C EPCIP MS4A15 SYCP1 LTBP1 HAPSTR2 SIGLEC1 PPDPFL TMEM176B SSTR1 NWD1 RFPL1 KCNA1 ITGAD ASGR2 EMILIN3 PTPN7 LYNX1 PFN4 FOXC1 HBD DEFB109B C5orf58 ARHGEF38
SLC6A3 SPAAR OCM PBRM1 C1orf105 CLEC9A SCARA5 RNF167 GABRA4 GAPDHS QRFP DDX46 MRGPRF AWAT1 TMPRSS12 ASTL ADRA2A ASCL5 SNX31 EXD1 SLCO1C1 DEPP1 CST1 HBG2 TP53INP1

Silenced gene: RASL11B
